Cabozantinib (S-malate)_A498
Homo sapiens, Harmonizome dataset Tahoe Therapeutics Tahoe 100M Perturbation Atlas

Cabozantinib (S-malate) perturbation in A498 cell line (Tahoe Therapeutics)

Set type: drug perturbation
Association: gene-drug perturbation associations by differential expression of gene following drug perturbation
Measurement: gene expression by RNA-seq

Increased expression (100):
- PDE4D (phosphodiesterase 4D)
- CSF1 (colony stimulating factor 1)
- EIF1 (eukaryotic translation initiation factor 1)
- DENND2B (DENN domain containing 2B)
- SMAD3 (SMAD family member 3)
- PBX1 (PBX homeobox 1)
- MYH9 (myosin heavy chain 9)
- G0S2 (G0/G1 switch 2)
- NAMPT (nicotinamide phosphoribosyltransferase)
- ICAM1 (intercellular adhesion molecule 1)
- SPTBN1 (spectrin beta, non-erythrocytic 1)
- RPS6 (ribosomal protein S6)
- RPL23 (ribosomal protein L23)
- TPT1 (tumor protein, translationally-controlled 1)
- FAM13A (family with sequence similarity 13 member A)
- HLA-B (major histocompatibility complex, class I, B)
- TRIO (trio Rho guanine nucleotide exchange factor)
- IRS2 (insulin receptor substrate 2)
- RPS20 (ribosomal protein S20)
- CP (ceruloplasmin)
- RPL28 (ribosomal protein L28)
- NRIP1 (nuclear receptor interacting protein 1)
- RPL26 (ribosomal protein L26)
- FTH1 (ferritin heavy chain 1)
- ANKRD11 (ankyrin repeat domain 11)
- RPS8 (ribosomal protein S8)
- ATP1B1 (ATPase Na+/K+ transporting subunit beta 1)
- RUNX1 (RUNX family transcription factor 1)
- KYNU (kynureninase)
- CA12 (carbonic anhydrase 12)
- ANKRD33B (ankyrin repeat domain 33B)
- APP (amyloid beta precursor protein)
- RPL34 (ribosomal protein L34)
- PDLIM5 (PDZ and LIM domain 5)
- RPL35A (ribosomal protein L35a)
- FNDC3B (fibronectin type III domain containing 3B)
- RPS4X (ribosomal protein S4 X-linked)
- SOD2 (superoxide dismutase 2)
- NFE2L1 (NFE2 like bZIP transcription factor 1)
- MBNL2 (muscleblind like splicing regulator 2)
- NFIA (nuclear factor I A)
- HNRNPA2B1 (heterogeneous nuclear ribonucleoprotein A2/B1)
- DAPK1 (death associated protein kinase 1)
- NDRG1 (N-myc downstream regulated 1)
- ARRDC3 (arrestin domain containing 3)
- NAP1L1 (nucleosome assembly protein 1 like 1)
- PTPRJ (protein tyrosine phosphatase receptor type J)
- LOC112694756 (uncharaterized LOC112694756)
- ANKRD10 (ankyrin repeat domain 10)
- ETV6 (ETS variant transcription factor 6)
- RPL19 (ribosomal protein L19)
- NFIB (nuclear factor I B)
- CHST11 (carbohydrate sulfotransferase 11)
- ARHGAP26 (Rho GTPase activating protein 26)
- RPLP2 (ribosomal protein lateral stalk subunit P2)
- DENND4C (DENN domain containing 4C)
- PML (PML nuclear body scaffold)
- RPLP1 (ribosomal protein lateral stalk subunit P1)
- SHB (SH2 domain containing adaptor protein B)
- SQSTM1 (sequestosome 1)
- SRRM2 (serine/arginine repetitive matrix 2)
- RPL12 (ribosomal protein L12)
- ST13 (ST13 Hsp70 interacting protein)
- RPL11 (ribosomal protein L11)
- PACSIN2 (protein kinase C and casein kinase substrate in neurons 2)
- EEF1A1 (eukaryotic translation elongation factor 1 alpha 1)
- TNFAIP2 (TNF alpha induced protein 2)
- FLNA (filamin A)
- NACA (nascent polypeptide associated complex subunit alpha)
- ACTG1 (actin gamma 1)
- RPS19 (ribosomal protein S19)
- GAPDH (glyceraldehyde-3-phosphate dehydrogenase)
- PPP1R15B (protein phosphatase 1 regulatory subunit 15B)
- RNF213 (ring finger protein 213)
- TNRC6A (trinucleotide repeat containing adaptor 6A)
- RBM33 (RNA binding motif protein 33)
- PLPP3 (phospholipid phosphatase 3)
- HSPA8 (heat shock protein family A (Hsp70) member 8)
- RPL37 (ribosomal protein L37)
- STAT1 (signal transducer and activator of transcription 1)
- MKLN1 (muskelin 1)
- HNRNPA1 (heterogeneous nuclear ribonucleoprotein A1)
- RPL13A (ribosomal protein L13a)
- DNM2 (dynamin 2)
- GDA (guanine deaminase)
- ADM (adrenomedullin)
- BIRC3 (baculoviral IAP repeat containing 3)
- HOMER2 (homer scaffold protein 2)
- AUH (AU RNA binding methylglutaconyl-CoA hydratase)
- MDM2 (MDM2 proto-oncogene)
- AFF1 (ALF transcription elongation factor 1)
- HLA-C (major histocompatibility complex, class I, C)
- FOXP1 (forkhead box P1)
- RPS12 (ribosomal protein S12)
- USP3 (ubiquitin specific peptidase 3)
- EIF4H (eukaryotic translation initiation factor 4H)
- SEPTIN9 (septin 9)
- DSCAM (DS cell adhesion molecule)
- AOPEP (aminopeptidase O (putative))
- HELZ (helicase with zinc finger)

Decreased expression (100):
- CXCL8 (C-X-C motif chemokine ligand 8)
- IGFBP3 (insulin like growth factor binding protein 3)
- SERPINE1 (serpin family E member 1)
- FRMD4A (FERM domain containing 4A)
- VIM (vimentin)
- RAI14 (retinoic acid induced 14)
- ASPH (aspartate beta-hydroxylase)
- MAP1B (microtubule associated protein 1B)
- ZCCHC7 (zinc finger CCHC-type containing 7)
- POTEF (POTE ankyrin domain family member F)
- TXNRD1 (thioredoxin reductase 1)
- SPARC (secreted protein acidic and cysteine rich)
- ZFP36L1 (ZFP36 like 1 zinc finger CCCH-type)
- TANC2 (tetratricopeptide repeat, ankyrin repeat and coiled-coil containing 2)
- PHLDA1 (pleckstrin homology like domain family A member 1)
- CALU (calumenin)
- TPM4 (tropomyosin 4)
- UACA (uveal autoantigen with coiled-coil domains and ankyrin repeats)
- ABCA1 (ATP binding cassette subfamily A member 1)
- SCFD2 (sec1 family domain containing 2)
- RPS6KC1 (ribosomal protein S6 kinase C1)
- RRBP1 (ribosome binding protein 1)
- CCT6A (chaperonin containing TCP1 subunit 6A)
- VMP1 (vacuole membrane protein 1)
- DIAPH3 (diaphanous related formin 3)
- RND3 (Rho family GTPase 3)
- BLZF1 (basic leucine zipper nuclear factor 1)
- MYADM (myeloid associated differentiation marker)
- CD44 (CD44 molecule (IN blood group))
- TFPI (tissue factor pathway inhibitor)
- PLK2 (polo like kinase 2)
- SIPA1L3 (signal induced proliferation associated 1 like 3)
- UBA6 (ubiquitin like modifier activating enzyme 6)
- PABPC1 (poly(A) binding protein cytoplasmic 1)
- FN1 (fibronectin 1)
- EHBP1 (EH domain binding protein 1)
- HSPA5 (heat shock protein family A (Hsp70) member 5)
- TAX1BP1 (Tax1 binding protein 1)
- PFN1 (profilin 1)
- TUBA1B (tubulin alpha 1b)
- BIRC6 (baculoviral IAP repeat containing 6)
- CDCP1 (CUB domain containing protein 1)
- TLN1 (talin 1)
- TRAM1 (translocation associated membrane protein 1)
- CBX3 (chromobox 3)
- TTC3 (tetratricopeptide repeat domain 3)
- ATP13A3 (ATPase 13A3)
- DCBLD2 (discoidin, CUB and LCCL domain containing 2)
- RABGEF1 (RAB guanine nucleotide exchange factor 1)
- CREB5 (cAMP responsive element binding protein 5)
- SLC4A7 (solute carrier family 4 member 7)
- DGKD (diacylglycerol kinase delta)
- DDX18 (DEAD-box helicase 18)
- ERLEC1 (endoplasmic reticulum lectin 1)
- EXT1 (exostosin glycosyltransferase 1)
- UGGT2 (UDP-glucose glycoprotein glucosyltransferase 2)
- ARIH1 (ariadne RBR E3 ubiquitin protein ligase 1)
- CD82 (CD82 molecule)
- GDF15 (growth differentiation factor 15)
- EIF5B (eukaryotic translation initiation factor 5B)
- JUN (Jun proto-oncogene, AP-1 transcription factor subunit)
- ITGA3 (integrin subunit alpha 3)
- CCL2 (C-C motif chemokine ligand 2)
- TGFB2 (transforming growth factor beta 2)
- VDAC1 (voltage dependent anion channel 1)
- LTN1 (listerin E3 ubiquitin protein ligase 1)
- ARL4C (ARF like GTPase 4C)
- CMSS1 (cms1 ribosomal small subunit homolog)
- SPTY2D1 (SPT2 chromatin protein domain containing 1)
- SEC31A (SEC31 homolog A, COPII component)
- CLMP (CXADR like cell adhesion molecule)
- MTDH (metadherin)
- RRM2 (ribonucleotide reductase regulatory subunit M2)
- USP34 (ubiquitin specific peptidase 34)
- SLC31A1 (solute carrier family 31 member 1)
- NUP98 (nucleoporin 98 and 96 precursor)
- EML4 (EMAP like 4)
- ABL2 (ABL proto-oncogene 2, non-receptor tyrosine kinase)
- ACTR2 (actin related protein 2)
- DDX56 (DEAD-box helicase 56)
- PKM (pyruvate kinase M1/2)
- DDX1 (DEAD-box helicase 1)
- NAA15 (N-alpha-acetyltransferase 15, NatA auxiliary subunit)
- HSP90AA1 (heat shock protein 90 alpha family class A member 1)
- NOLC1 (nucleolar and coiled-body phosphoprotein 1)
- ASCC3 (activating signal cointegrator 1 complex subunit 3)
- POLE3 (DNA polymerase epsilon 3, accessory subunit)
- PAG1 (phosphoprotein membrane anchor with glycosphingolipid microdomains 1)
- NUDCD1 (NudC domain containing 1)
- EVI5 (ecotropic viral integration site 5)
- MORF4L2 (mortality factor 4 like 2)
- LMAN1 (lectin, mannose binding 1)
- DNAJC2 (DnaJ heat shock protein family (Hsp40) member C2)
- SPAG9 (sperm associated antigen 9)
- HSP90AB1 (heat shock protein 90 alpha family class B member 1)
- GBE1 (1,4-alpha-glucan branching enzyme 1)
- KPNB1 (karyopherin subunit beta 1)
- ADAM10 (ADAM metallopeptidase domain 10)
- TFPI2 (tissue factor pathway inhibitor 2)
- TOR1AIP2 (torsin 1A interacting protein 2)
